Organism: Homo sapiens
Source: Harmonizome dataset CMAP Signatures of Differentially Expressed Genes for Small Molecules
Set type: small molecule perturbation
Association: gene-small molecule associations by differential expression of gene following small molecule perturbation
Measurement: gene expression by microarray

Increased expression (98):
CEP164 PDE4A AMFR RASAL2 CD300C ATG10 PPP1R12B ARRB1 ZFPL1 CRK MCAM HDAC7 NPPA UBOX5 CDC25C DTX4 PBXIP1 UPB1 ATP2B2 ZNF345 KAZN CLEC4A CMAHP RUNX1 PPP1R13L
PNPLA4 GABRR2 BORCS6 CCN3 KDM7A MBP DTNA GRM1 MYO9B PDK2 GAS6 SLIT2 LIMD2 MTSS1 TRIP11 PLAC4 CEP250 CDK3 SLC9A1 FN1 DAB2 WIPI1 SPDEF GALNT10 IFNW1
ARRB2 ICA1 CLBA1 EXOSC2 MYOM1 SLC35F6 PARP3 ANXA2P3 HYAL3 EIF4G2 NCOA3 CCL22 MAPK8IP3 SRC CAV2 PHF7 TAL1 ENTPD7 CYP2C9 CDKL1 ANKRD13C-DT IL22 GPRC5C H2AC16 BCKDHB
RAD51B SNAPC5 SPOCK2 CRMP1 ARID3B ZNF3 GHRH PML PDXK HUNK GPX2 CHST5 ACACB SIM2 DSC3 MICALL1 NEBL ACVR2B STAC CPN2 SIPA1L3 CATSPERZ TRIM62

Decreased expression (99):
- HARS2 (histidyl-tRNA synthetase 2, mitochondrial)
- GPATCH3 (G-patch domain containing 3)
- PYCR3 (pyrroline-5-carboxylate reductase 3)
- BICRA (BRD4 interacting chromatin remodeling complex associated protein)
- MXD3 (MAX dimerization protein 3)
- ZDHHC14 (zDHHC palmitoyltransferase 14)
- FAM222B (family with sequence similarity 222 member B)
- VPS8 (VPS8 subunit of CORVET complex)
- ARHGAP25 (Rho GTPase activating protein 25)
- TRAPPC6A (trafficking protein particle complex subunit 6A)
- EXD3 (exonuclease 3'-5' domain containing 3)
- ADGRE2 (adhesion G protein-coupled receptor E2)
- MMP9 (matrix metallopeptidase 9)
- ZNF747 (zinc finger protein 747)
- USP6 (ubiquitin specific peptidase 6)
- LRP2 (LDL receptor related protein 2)
- ANKRD55 (ankyrin repeat domain 55)
- LIN7A (lin-7 cell polarity scaffold A)
- TRAC (T cell receptor alpha constant)
- BBS1 (Bardet-Biedl syndrome 1)
- ZW10 (zw10 kinetochore protein)
- DHX35 (DEAH-box helicase 35)
- CCDC15 (coiled-coil domain containing 15)
- SNAPC2 (small nuclear RNA activating complex polypeptide 2)
- EEF2KMT (eukaryotic elongation factor 2 lysine methyltransferase)
- STN1 (STN1 subunit of CST complex)
- TMEM14A (transmembrane protein 14A)
- XAB2 (XPA binding protein 2)
- TIMM10B (translocase of inner mitochondrial membrane 10B)
- IL2RG (interleukin 2 receptor subunit gamma)
- CXCL2 (C-X-C motif chemokine ligand 2)
- IL10RA (interleukin 10 receptor subunit alpha)
- NBEAL2 (neurobeachin like 2)
- NUS1P3 (NUS1 pseudogene 3)
- SLC22A5 (solute carrier family 22 member 5)
- CD82 (CD82 molecule)
- FHL3 (four and a half LIM domains 3)
- ZNF222 (zinc finger protein 222)
- PRR4 (proline rich 4)
- ABCA5 (ATP binding cassette subfamily A member 5)
- CCDC85C (coiled-coil domain containing 85C)
- ZSCAN26 (zinc finger and SCAN domain containing 26)
- OR7E47P (olfactory receptor family 7 subfamily E member 47 pseudogene)
- MKLN1 (muskelin 1)
- FBRS (fibrosin)
- C6orf47 (chromosome 6 open reading frame 47)
- YEATS2 (YEATS domain containing 2)
- MTG1 (mitochondrial ribosome associated GTPase 1)
- GNL1 (G protein nucleolar 1)
- LIG4 (DNA ligase 4)
- NIPAL2 (NIPA like domain containing 2)
- PDZD7 (PDZ domain containing 7)
- GRAMD1B (GRAM domain containing 1B)
- AGO4 (argonaute RISC component 4)
- SIDT1 (SID1 transmembrane family member 1)
- EMILIN2 (elastin microfibril interfacer 2)
- TCTN2 (tectonic family member 2)
- CX3CR1 (C-X3-C motif chemokine receptor 1)
- CAPRIN2 (caprin family member 2)
- LINC00339 (long independently transcribed non-coding RNA 339)
- ZSCAN16 (zinc finger and SCAN domain containing 16)
- NCS1 (neuronal calcium sensor 1)
- GLTP (glycolipid transfer protein)
- NECAB3 (N-terminal EF-hand calcium binding protein 3)
- ZNF253 (zinc finger protein 253)
- DPY19L2P2 (DPY19L2 pseudogene 2)
- PADI1 (peptidyl arginine deiminase 1)
- ATAD3A (ATPase family AAA domain containing 3A)
- NPFFR1 (neuropeptide FF receptor 1)
- MBTPS2 (membrane bound transcription factor peptidase, site 2)
- NPIPB3 (nuclear pore complex interacting protein family member B3)
- DDX54 (DEAD-box helicase 54)
- TRPV1 (transient receptor potential cation channel subfamily V member 1)
- TUBA3C (tubulin alpha 3c)
- BHLHE41 (basic helix-loop-helix family member e41)
- NIPSNAP3B (nipsnap homolog 3B)
- SREBF1 (sterol regulatory element binding transcription factor 1)
- RAB8B (RAB8B, member RAS oncogene family)
- ZNF16 (zinc finger protein 16)
- SEC31B (SEC31 homolog B, COPII component)
- NRGN (neurogranin)
- CHRNA10 (cholinergic receptor nicotinic alpha 10 subunit)
- NOCT (nocturnin)
- KCTD20 (potassium channel tetramerization domain containing 20)
- DKK2 (dickkopf Wnt signaling pathway inhibitor 2)
- MICAL3 (microtubule associated monooxygenase, calponin and LIM domain containing 3)
- SCAMP4 (secretory carrier membrane protein 4)
- ACP6 (acid phosphatase 6, lysophosphatidic)
- ISG15 (ISG15 ubiquitin like modifier)
- HNRNPA3P1 (heterogeneous nuclear ribonucleoprotein A3 pseudogene 1)
- CKB (creatine kinase B)
- MAP3K3 (mitogen-activated protein kinase kinase kinase 3)
- NPM3 (nucleophosmin/nucleoplasmin 3)
- STX17 (syntaxin 17)
- LAX1 (lymphocyte transmembrane adaptor 1)
- DDX60 (DExD/H-box helicase 60)
- GDAP2 (ganglioside induced differentiation associated protein 2)
- SELENOW (selenoprotein W)
- ZNF197 (zinc finger protein 197)

Gene set: indometacin-2377
